Gene list: Genes Down-Regulated In Mural Cells Of zQ175DN Vs WT PMID32681824
Species: Homo sapiens
Database: Enrichr library HDSigDB Human 2021
Study: PMID:32681824
Set type: gene signatures collected for Huntington's disease research
Resource: https://www.hdinhd.org/

Genes (119):
- PDE7B (phosphodiesterase 7B)
- CHORDC1 (cysteine and histidine rich domain containing 1)
- VMP1 (vacuole membrane protein 1)
- SDC2 (syndecan 2)
- SSBP3 (single stranded DNA binding protein 3)
- RMDN1 (regulator of microtubule dynamics 1)
- ANGPTL2 (angiopoietin like 2)
- DST (dystonin)
- PLCE1 (phospholipase C epsilon 1)
- ATF7IP (activating transcription factor 7 interacting protein)
- LAMC1 (laminin subunit gamma 1)
- PID1 (phosphotyrosine interaction domain containing 1)
- LHFPL6 (LHFPL tetraspan subfamily member 6)
- CNTN4 (contactin 4)
- GLRX3 (glutaredoxin 3)
- BICC1 (BicC family RNA binding protein 1)
- PLEKHG3 (pleckstrin homology and RhoGEF domain containing G3)
- CP (ceruloplasmin)
- GAPVD1 (GTPase activating protein and VPS9 domains 1)
- CSPG4 (chondroitin sulfate proteoglycan 4)
- ATP2A2 (ATPase sarcoplasmic/endoplasmic reticulum Ca2+ transporting 2)
- GRIA2 (glutamate ionotropic receptor AMPA type subunit 2)
- RAB24 (RAB24, member RAS oncogene family)
- PTPRK (protein tyrosine phosphatase receptor type K)
- ITM2B (integral membrane protein 2B)
- MAT2A (methionine adenosyltransferase 2A)
- ITM2C (integral membrane protein 2C)
- PRICKLE1 (prickle planar cell polarity protein 1)
- BEX1 (brain expressed X-linked 1)
- CST3 (cystatin C)
- CSNK1D (casein kinase 1 delta)
- ABCF1 (ATP binding cassette subfamily F member 1)
- MCAM (melanoma cell adhesion molecule)
- ATP6V0B (ATPase H+ transporting V0 subunit b)
- HLF (HLF transcription factor, PAR bZIP family member)
- MAML2 (mastermind like transcriptional coactivator 2)
- GRM7 (glutamate metabotropic receptor 7)
- RC3H2 (ring finger and CCCH-type domains 2)
- GLUD2 (glutamate dehydrogenase 2)
- SHROOM2 (shroom family member 2)
- SLC32A1 (solute carrier family 32 member 1)
- FAM110B (family with sequence similarity 110 member B)
- TMBIM6 (transmembrane BAX inhibitor motif containing 6)
- ARHGEF12 (Rho guanine nucleotide exchange factor 12)
- CRLF3 (cytokine receptor like factor 3)
- CKB (creatine kinase B)
- CALD1 (caldesmon 1)
- GPCPD1 (glycerophosphocholine phosphodiesterase 1)
- PDE8B (phosphodiesterase 8B)
- CCDC141 (coiled-coil domain containing 141)
- KAT2B (lysine acetyltransferase 2B)
- UBE2H (ubiquitin conjugating enzyme E2 H)
- PDZD2 (PDZ domain containing 2)
- ARHGAP31 (Rho GTPase activating protein 31)
- CEP350 (centrosomal protein 350)
- SCN2A (sodium voltage-gated channel alpha subunit 2)
- EIF4A2 (eukaryotic translation initiation factor 4A2)
- TMOD3 (tropomodulin 3)
- RTN3 (reticulon 3)
- TCF4 (transcription factor 4)
- SEC62 (SEC62 preprotein translocation factor)
- TTR (transthyretin)
- PENK (proenkephalin)
- SIRAL1 (SIR2 antiphage like 1)
- EIF1 (eukaryotic translation initiation factor 1)
- CNTN5 (contactin 5)
- ARID1A (AT-rich interaction domain 1A)
- SRSF5 (serine and arginine rich splicing factor 5)
- SIK3 (SIK family kinase 3)
- RUNX1T1 (RUNX1 partner transcriptional co-repressor 1)
- RALGAPA1 (Ral GTPase activating protein catalytic subunit alpha 1)
- CARMIL1 (capping protein regulator and myosin 1 linker 1)
- INSR (insulin receptor)
- ARHGEF11 (Rho guanine nucleotide exchange factor 11)
- CBFA2T3 (CBFA2/RUNX1 partner transcriptional co-repressor 3)
- KANSL1L (KAT8 regulatory NSL complex subunit 1 like)
- CREBBP (CREB binding lysine acetyltransferase)
- UBC (ubiquitin C)
- KAT6B (lysine acetyltransferase 6B)
- UBB (ubiquitin B)
- CRIP2 (cysteine rich protein 2)
- MYO6 (myosin VI)
- BEX2 (brain expressed X-linked 2)
- DAAM2 (dishevelled associated activator of morphogenesis 2)
- ATG4B (autophagy related 4B cysteine peptidase)
- ANKRD17 (ankyrin repeat domain 17)
- MAST4 (microtubule associated serine/threonine kinase family member 4)
- CELF1 (CUGBP Elav-like family member 1)
- UTRN (utrophin)
- DACH1 (dachshund family transcription factor 1)
- ITCH (itchy E3 ubiquitin protein ligase)
- VTN (vitronectin)
- FAM107B (family with sequence similarity 107 member B)
- KANSL1 (KAT8 regulatory NSL complex subunit 1)
- ADAP2 (ArfGAP with dual PH domains 2)
- ATP2B2 (ATPase plasma membrane Ca2+ transporting 2)
- GLUD1 (glutamate dehydrogenase 1)
- NCOA1 (nuclear receptor coactivator 1)
- PDE8A (phosphodiesterase 8A)
- LMO7 (LIM domain 7)
- SMG1 (SMG1 nonsense mediated mRNA decay associated PI3K related kinase)
- TIA1 (TIA1 cytotoxic granule associated RNA binding protein)
- PARD3B (par-3 family cell polarity regulator beta)
- DCBLD1 (discoidin, CUB and LCCL domain containing 1)
- MAPK1 (mitogen-activated protein kinase 1)
- RAPH1 (Ras association (RalGDS/AF-6) and pleckstrin homology domains 1)
- ARHGAP29 (Rho GTPase activating protein 29)
- PTK7 (protein tyrosine kinase 7 (inactive))
- PDE10A (phosphodiesterase 10A)
- PLP1 (proteolipid protein 1)
- KIAA1958 (KIAA1958)
- BRAF (B-Raf proto-oncogene, serine/threonine kinase)
- GPR88 (G protein-coupled receptor 88)
- KCTD1 (potassium channel tetramerization domain containing 1)
- DDX5 (DEAD-box helicase 5)
- SGIP1 (SH3GL interacting endocytic adaptor 1)
- GPR158 (G protein-coupled receptor 158)
- UBE3C (ubiquitin protein ligase E3C)
- CAMSAP2 (calmodulin regulated spectrin associated protein family member 2)
